# GLI4

Organism: Homo sapiens
Source: CM4AI KOLF21J CRISPRi Gene Perturbation Atlas, Harmonizome

Up-regulated genes (230):
ABLIM3, ADAD2, ADAM29, ADGB, ADGRF4, ADGRL3, ADTRP, AMBN, AMOT, ANGPTL5, ASB9, ASCL5, ATF7IP, AWAT1, B4GALT5, BHLHE40, BRDT, C1QTNF9B, C8orf74, CABP4, CAMK2A, CAMK2B, CCDC166, CD160, CD180,
CD70, CEACAM5, CER1, CHRM1, CIAO1, CLEC5A, CLXN, CNGB1, COXFA4L3, CRACDL, CT55, CTLA4, CTRC, CXorf65, CYB5R4, CYP2D6, DACH2, DCLK1, DCN, DEFB134, DHX35, DNAI2, DNAI7, DRD5, DTNB,
DTNBP1, ELAVL4, ENAH, ENTPD7, ESPNL, ETS1, EXOC5, EZR, FAM135B, FAM187B, FAM240C, FAM9C, FCN1, FGF4, FOLR1, FOXC1, FOXJ3, FUZ, FYB1, GALNT17, GBP4, GDAP2, GNAT2, GOLGA4, GPAM,
GPANK1, GPD1, GPR12, GPR132, GPR25, GPR55, GRAMD1B, GRIPAP1, GTSF1, GUCY2C, GYS2, H3C13, HELT, HES3, HEXB, HGD, HHATL, HLA-DPA1, HSD11B1, ICAM2, IGF1, IL1R2, IL4, INAFM2, INIP,
INPP5B, IRF5, KCNJ1, KCNT1, KIF4B, KLRK1, KMT2A, KRT15, LCN10, LGALS14, LITAFD, LMX1A, LOC124902436, LRRC74B, MAGEB2, MAP1LC3C, MBD5, MLPH, MPP4, MRI1, MRPS2, MTA2, MUC5B, MYBPC1, MYEOV,
MYO1A, NCF1, NEBL, NHLRC4, NLRP14, NOG, NRAP, NRGN, NXPE2, OR2A12, OR6B1, OSCAR, OSTF1, OTOP2, PADI6, PCDHB13, PDHA2, PGAM4, PHF11, PIWIL3, PLET1, PLIN4, POF1B, POSTN, PPP1R26,
PRDM7, PRKACA, PROB1, PRRC2B, PRSS1, PTCHD4, RASAL3, RAX, REG4, RINT1, RIT1, ROCK1, RP1, RPS6KA6, SAP25, SBK3, SCAI, SCARA5, SCN2A, SCN3A, SDSL, SELE, SERPINA5, SFRP4, SIM2,
SIN3A, SLC10A6, SLC2A10, SLC2A2, SLC32A1, SLC38A3, SMYD1, SPINK6, SPRR2F, SRD5A2, SSMEM1, STAP1, STARD3NL, STEAP4, STRIT1, STXBP4, SYCP2, SYPL2, TAF7L, TAOK1, TAS1R1, TBC1D21, TBC1D28, TBCK, TEX35,
TEX48, THSD1, TKTL1, TLR1, TLR5, TLR7, TMEM204, TMIGD3, TMPRSS6, TNFSF10, TOR1AIP1, TPPP2, TREML1, TREX2, TSHZ2, TSPAN8, UNC93A, UPB1, UROC1, USP6, VPS13B, VWA3B, WNT2, WNT7A, ZACN,
ZC2HC1B, ZFP28, ZKSCAN8, ZNF230, ZNF436
